Organism: Homo sapiens
Source: Harmonizome dataset CM4AI KOLF21J CRISPRi Gene Perturbation Atlas
Set type: gene perturbation
Association: gene-gene perturbation associations by differential expression of gene A following perturbation of gene B
Measurement: gene expression by RNA-seq

Increased expression (228):
DCAF12L2, ANKS4B, MGAT4D, HCLS1, OR14A16, SOX18, TNFRSF6B, NPIPB8, SLC5A9, ATP13A5, LEF1, HSD17B13, CBLN3, PCDHB12, PCDHGB2, REN, ACSBG2, F7, SLC39A12, GPR183, C1orf146, TNFRSF13B, HLF, ABCC9, S100A2,
ARRDC5, ZNF492, PSCA, OR5V1, GJA3, HBD, IL2RA, FER1L6, SBK3, NTRK1, MRC1, NTRK2, ENTHD1, CX3CL1, TRPV6, ADAD2, CD68, GYPE, OLIG3, FETUB, PAX3, LRRC52, LRRC56, TMEM217, TM4SF20,
OR2B6, DGAT2L6, GAN, UGT1A9, TBX15, GNAT3, THRSP, GPR4, ANKRD42-DT, UNC93A, HPS1, ST6GALNAC1, PANK4, RAX2, SCEL, PNLIPRP1, SPATA31C1, MLN, SPMIP9, ZC3H7B, ZNF593OS, MINDY4B, LY6L, ACP4, H1-8,
P3R3URF, PHF24, GOLGA6L7, SELE, SLC2A2, APOBEC3H, FOXC1, LRRC70, PGA5, TACR2, RNF113B, LOC122394732, TFEC, ANXA13, VSX2, TEX101, PXDC1, PRG4, HSPA6, FCMR, IMPG2, F5, GATA2, CLEC6A, SDR16C5,
CCDC42, PRG3, ACTL8, PTGDR, AQP8, CPSF4L, GCOM1, SMIM23, KLF2, PKDREJ, CPA5, APOC2, MAMLD1, OTC, CST1, MYF6, OR1B1, GNG8, OR3A1, KRT15, TBPL2, GBA3, ALAS2, EBF3, BPIFB1,
ENTPD8, ENTPD3, CCNI2, GPR142, GPR146, KCNA1, OTP, LMX1A, CXorf58, MB, GCNT3, HTR1B, AMH, CD200R1, TTC9B, DRD2, MCCD1, DNTT, IL1B, CNGB3, C8B, KCNV1, CFAP61, CHST5, LIMS3,
LKAAEAR1, GREM1, ZPLD1, STAP1, ALDH8A1, KRTAP4-9, CPT2, AMPD1, HOXB1, ANGPTL5, WFDC13, OR51I2, AREG, ALDH1A1, ZC2HC1B, IQSEC2, FAM9C, ASCL1, LRRC74B, OR10G3, RHAG, POTEF, LHB, CHRNB3, PRR29,
RTP4, SLITRK6, POTEE, FBLN5, DNAJC14, AQP3, SHPRH, ACLY, TMLHE, ELMO3, MTRF1L, CAMKK2, RALGPS1, TNFAIP3, GPM6A, SH2D7, TREH, CLMB, FXYD1, TCF3, PGD, HIF3A, MYCT1, ETNPPL, TRIM28,
RAD21, TMEM178B, BMPR1A, ATP5PF, COX20, DZIP1, KCNC4, ADAM28, RANBP1, H3-3A, AKAP6, MAP3K7, PODXL2, DEF6, FAAP100, MRPL54, IDH1, BST2, RNF181, MARCHF1, JKAMP, DCAF5, ITPR2, HMGB1, ZDHHC23,
FBXO22, CIP2A, SFXN2

Decreased expression (111):
- RBM27 (RNA binding motif protein 27)
- CDH9 (cadherin 9)
- SMCO2 (single-pass membrane protein with coiled-coil domains 2)
- ACER2 (alkaline ceramidase 2)
- IL20RB (interleukin 20 receptor subunit beta)
- ANKRD23 (ankyrin repeat domain 23)
- ELOF1 (elongation factor 1)
- NLRP1 (NLR family pyrin domain containing 1)
- KLHL25 (kelch like family member 25)
- AZU1 (azurocidin 1)
- KIAA1614 (KIAA1614)
- ANKRD44 (ankyrin repeat domain 44)
- ZKSCAN3 (zinc finger with KRAB and SCAN domains 3)
- C2CD4D (C2 calcium dependent domain containing 4D)
- PRSS51 (serine protease 51)
- CFAP20DC (CFAP20 domain containing)
- GPX2 (glutathione peroxidase 2)
- PHETA1 (PH domain containing endocytic trafficking adaptor 1)
- ZNF516 (zinc finger protein 516)
- TAMALIN (trafficking regulator and scaffold protein tamalin)
- RFX2 (regulatory factor X2)
- TMEM215 (transmembrane protein 215)
- BHLHE40 (basic helix-loop-helix family member e40)
- GIPR (gastric inhibitory polypeptide receptor)
- SPNS2 (SPNS lysolipid transporter 2, sphingosine-1-phosphate)
- RASSF10 (Ras association domain family member 10)
- AMDHD1 (amidohydrolase domain containing 1)
- IDH3G (isocitrate dehydrogenase (NAD(+)) 3 non-catalytic subunit gamma)
- ATP1A4 (ATPase Na+/K+ transporting subunit alpha 4)
- KLLN (killin, p53 regulated DNA replication inhibitor)
- POPDC2 (popeye domain cAMP effector 2)
- HIGD1C (HIG1 hypoxia inducible domain family member 1C)
- FAM181B (family with sequence similarity 181 member B)
- NR4A2 (nuclear receptor subfamily 4 group A member 2)
- VTN (vitronectin)
- PCDHB13 (protocadherin beta 13)
- CRACDL (CRACD like)
- DUSP9 (dual specificity phosphatase 9)
- CLEC19A (C-type lectin domain containing 19A)
- MAMDC4 (MAM domain containing 4)
- EFCAB9 (EF-hand calcium binding domain 9)
- ADGRG3 (adhesion G protein-coupled receptor G3)
- FAM107A (family with sequence similarity 107 member A)
- SLC38A8 (solute carrier family 38 member 8)
- FOXK2 (forkhead box K2)
- SLC38A3 (solute carrier family 38 member 3)
- SFTA2 (surfactant associated 2)
- TCEA3 (transcription elongation factor A3)
- IGSF22 (immunoglobulin superfamily member 22)
- TMEM225B (transmembrane protein 225B)
- EXOC2 (exocyst complex component 2)
- DCLK3 (doublecortin like kinase 3)
- ZBBX (zinc finger B-box domain containing)
- KIAA2013 (KIAA2013)
- ARHGEF10L (Rho guanine nucleotide exchange factor 10 like)
- EIF4G3 (eukaryotic translation initiation factor 4 gamma 3)
- SYBU (syntabulin)
- ZNF408 (zinc finger protein 408)
- GAL3ST4 (galactose-3-O-sulfotransferase 4)
- SGSM2 (small G protein signaling modulator 2)
- ADCY2 (adenylate cyclase 2)
- FAM53B (family with sequence similarity 53 member B)
- CERCAM (cerebral endothelial cell adhesion molecule)
- AJUBA (ajuba LIM protein)
- ZNF547 (zinc finger protein 547)
- SLC26A8 (solute carrier family 26 member 8)
- TMT1B (thiol methyltransferase 1B)
- EFCAB8 (EF-hand calcium binding domain 8)
- CREBRF (CREB3 regulatory factor)
- PTPRO (protein tyrosine phosphatase receptor type O)
- CDH20 (cadherin 20)
- DTX3 (deltex E3 ubiquitin ligase 3)
- DERA (deoxyribose-phosphate aldolase)
- CABLES1 (Cdk5 and Abl enzyme substrate 1)
- PNPLA2 (patatin like domain 2, triacylglycerol lipase)
- SYT6 (synaptotagmin 6)
- CALHM2 (calcium homeostasis modulator family member 2)
- SEMA3E (semaphorin 3E)
- ZNF865 (zinc finger protein 865)
- AASDH (aminoadipate-semialdehyde dehydrogenase)
- SLC4A4 (solute carrier family 4 member 4)
- DCUN1D2 (defective in cullin neddylation 1 domain containing 2)
- PAPSS2 (3'-phosphoadenosine 5'-phosphosulfate synthase 2)
- NUP62CL (nucleoporin 62 C-terminal like)
- RFX3 (regulatory factor X3)
- C14orf93 (chromosome 14 open reading frame 93)
- RNF135 (ring finger protein 135)
- BICD1 (BICD cargo adaptor 1)
- DPP8 (dipeptidyl peptidase 8)
- BATF2 (basic leucine zipper ATF-like transcription factor 2)
- MYO7A (myosin VIIA)
- VEPH1 (ventricular zone expressed PH domain containing 1)
- REM2 (RRAD and GEM like GTPase 2)
- FYN (FYN proto-oncogene, Src family tyrosine kinase)
- ANKUB1 (ankyrin repeat and ubiquitin domain containing 1)
- WWC2 (WW and C2 domain containing 2)
- ZFYVE27 (zinc finger FYVE-type containing 27)
- AP5B1 (adaptor related protein complex 5 subunit beta 1)
- CDYL (chromodomain Y like)
- UBAP1 (ubiquitin associated protein 1)
- PPP6R2 (protein phosphatase 6 regulatory subunit 2)
- SERPINI2 (serpin family I member 2)
- CAVIN1 (caveolae associated protein 1)
- CGNL1 (cingulin like 1)
- SYP (synaptophysin)
- CDHR3 (cadherin related family member 3)
- ACKR4 (atypical chemokine receptor 4)
- CYP2F1 (cytochrome P450 family 2 subfamily F member 1)
- SPRED2 (sprouty related EVH1 domain containing 2)
- ZNF433 (zinc finger protein 433)
- DSCAML1 (DS cell adhesion molecule like 1)

Gene set: ARNT
aryl hydrocarbon receptor nuclear translocator. This gene encodes a protein containing a basic helix-loop-helix domain and two characteristic PAS domains along with a PAC domain. The encoded protein binds to ligand-bound aryl hydrocarbon receptor and aids in the movement of this complex to the nucleus, where it promotes the expression of genes involved in xenobiotic metabolism. This protein is also a co-factor for transcriptional regulation by hypoxia-inducible factor 1. Chromosomal translocation of this locus with the ETV6 (ets variant 6) gene on chromosome 12 have been described in leukemias. Alternative splicing results in multiple transcript variants. [provided by RefSeq, Oct 2013] (NCBI Entrez Gene Database, 405)
